PP 1
Homo sapiens, Harmonizome dataset DeepCoverMOA Drug Mechanisms of Action

Link: https://pubchem.ncbi.nlm.nih.gov/compound/1400
Set type: drug perturbation
Association: gene-small molecule associations by differential expression of gene following small molecule perturbation
Measurement: protein expression by mass spectrometry

High expression (100):
NR4A2, NR4A1, PDCD4, FOXC1, ABLIM2, PPARG, TM7SF2, FAM219B, ERBB3, RREB1, NR3C1, PCMTD2, DHRS1, FBXL8, ALDH3B1, ADAMTS7, IFI35, SIDT2, FAAH, IDUA, OASL, DENND5B, FOXRED2, ALDH6A1, XRCC2,
BDH2, TREX1, TRIM2, FZD7, ZMYND19, LAMB1, PLEKHA7, SKI, REPS2, MEGF8, AASS, ADCK5, LIPH, GDF15, MYO15B, PBXIP1, NMI, RBL2, LIX1L, COPRS, CD55, TMEM179B, TNFRSF6B, DUSP4, CBR3,
COQ8A, PGPEP1, GALT, VWDE, ZBTB4, RNASET2, GRTP1, GALNT12, SERPINB1, HDDC3, RBKS, DHTKD1, DTX3L, SYTL1, HSD17B8, LIMCH1, RETSAT, PBX3, BDH1, C6orf47, CLDN3, GNPAT, ADD3, HECA, CTSH,
ADGRG6, GRN, CASP9, PLCD1, KHK, HINFP, AMACR, ACSF2, CDK18, BCL3, ZNF226, GSTM4, ABAT, FBXL6, KDM4D, CNTNAP3, ISYNA1, ZBTB38, EPHX2, CASKIN1, ADPRH, CES3, PDLIM3, BMP8A, CUL7

Low expression (100):
SERPINE1, HIF1A, KLF2, RHOBTB3, IFRD1, TMEM67, SESN2, STC2, F3, ANKRD10, SPRY4, PRKCH, PTPDC1, MFAP3, CLN3, FOSL2, SLC1A3, ENO1, ONECUT2, CPA4, MICA, SLC38A2, RCHY1, SEMA4F, JUNB,
LAMB3, FAR1, ZNF675, IFFO2, SLC38A1, KIF1B, ZNF711, TNFRSF10D, NDFIP2, FITM2, MFAP3L, UBE2S, KCTD12, NAGS, PROS1, NAV3, BAIAP2, SLC7A11, AEN, ID1, PLK1, KLHL18, APBB2, VSIR, GAS6,
SH3RF1, PSAT1, AXL, PPFIBP1, BCAR3, SLC3A2, EEF1A1, ZNF689, SLC7A5, PLIN2, WSB2, TUBE1, CCN1, NFE2L3, IPPK, PER1, FUT1, SLC7A6, CEBPB, B4GALT5, ZNF169, MID1IP1, SEMA7A, GLI2, TGFB1,
PER2, KMT5A, ZFYVE28, PRICKLE3, APOBEC3D, ZCCHC2, SLC1A5, VCAN, PIGH, CEP295, PFKFB1, SCD, ZNF160, SLC20A1, UCK1, BAK1, KLF10, HLA-E, IER2, SLC11A2, VDR, CDC25B, SLC7A1, SMTN, NOLC1
